# Asian Zika Isolate Significantly GSE149775 3

Organism: Homo sapiens
Source: Enrichr library RNAseq Automatic GEO Signatures Human
Set type: genes differentially expressed between conditions of a GEO RNA-seq study

Up-regulated or higher (250):
ABCB4 ABCC3 ABHD17AP1 AC009336.19 AC078899.3 ACHE ACO1 ADAMTS9 ADAMTSL2 ADARB2 ADORA2A AIF1L AIFM3 ALDOC ALK ALOX12B AOPEP AQP1 ARC ARG2 ARHGAP20 ARHGAP26 ARHGAP36 ARHGEF16 ASS1
AVPR2 B4GALNT3 BEGAIN BEX5 BHLHE40 BMP7 C1orf115 C1orf226 C1QL1 C2CD4C CACNA1G CACNA2D2 CACNG4 CALR CARD10 CCDC24 CCDC88C CCL2 CCL5 CD96 CEBPD CFB CFD CHGA CILP2
CLDN3 CLSTN2 CMTM8 COL11A2 COL16A1 COL26A1 COL7A1 COL8A2 CPNE4 CRABP2 CRELD2 CRYGC CSMD2 CSPG5 CSRP2 CYB561 CYSTM1 DAAM2 DACT1 DBH DCLK3 DDIT3 DGKK DHCR24 DHCR7
DHRS3 DIO3 DLG2 DLK1 DNAJB11 DUSP7 DUSP9 ECEL1 EFNB2 EGFL7 ELFN1 ELFN2 EPS8L2 ERFE ETS2 FAM131B FAM163B FBLN2 FBXO2 FER1L4 FGFR4 FLRT1 FMNL1 FSCN3 GABRA5
GABRD GALNT14 GALNT16 GCH1 GEM GFRA3 GLDC GLP1R GPRC5B GRIK4 GRK5 GRM8 GYG2 HAPLN3 HES6 HES7 HLA-C HMCN2 HOXD4 HOXD8 HRH2 HS6ST2 HSPA5 HTR1E HYOU1
ICA1 ICAM1 ICAM5 IGF2 IGSF1 IGSF3 IL17RD IMPDH1 INSIG1 INSM2 IRF1 IRF5 IRF9 IRX3 ISYNA1 ITGA7 ITPR3 JAG1 JAG2 JSRP1 KCNH3 KCNH6 KCNJ11 KCNK1 KCNMA1
KCNQ4 KHK KIAA0040 KISS1R KRT17P7 LAMA3 LDLR LINGO3 LRP4 MANF MMEL1 MN1 NANOS1 NECTIN1 NEDD9 NFKB2 NHSL3 NME1-NME2 NOS1 NOS1AP NPEPL1 NPTX2 NR2F1 OASL PAPPA2
PDIA4 PDIA6 PDZRN3 PGF PIR PLCD1 PLEKHA7 PLEKHB1 PLPP3 PMEL PODXL POLR2H PPL PPP1R1B PRLHR RAB27B RAB6B RAD54L RAMP1 RARB RASD2 RASSF2 RCOR2 RELB RFLNB
RHPN2 RINL RIPOR3 RP11-347C12.3 RP11-468E2.2 RPL22L1 RTL1 SAT1 SCD SCPEP1 SDF2L1 SEMA5B SEMA6B SIAH3 SKIDA1 SLC17A5 SLC1A1 SLC27A2 SLC30A3 SLC35F3 SLC37A4 SLIT1 SMOX SORCS3 SOWAHD
SOX13 SPACA6 SPOCK1 SPTB SREBF1 TGM2 TIGD3 TM4SF1 TM4SF4 TNC TNFAIP6 TNNI3 TNNT1 TNS3 TOX2 TRNP1 TRPV2 TSHZ3 TSPEAR USH1C VCAM1 VWA5B2 WIPF3 WSCD2 ZNF219

Down-regulated or lower (250):
AACSP1, AARS1, AC026369.1, AC073415.2, AC090498.1, AC096949.1, AC240274.1, ACTA2, AD000671.6, ADAMTS17, ADRA2A, AHNAK, ALDH1L2, ANKRD1, ANO6, ARHGEF28, ARSB, ARSJ, ASNS, ASNSP1, ATF4, ATOH8, AVPR1B, BEND6, BRINP1,
C14orf132, C1orf21, C6, CADPS, CAMK2D, CARS1, CC2D2A, CCDC74B, CCN1, CCN2, CCND1, CD200, CDH11, CDH8, CDYL2, CHAC1, CHRM1, CHRM2, CHRNA3, CHST15, CHST3, CHST8, CMAHP, COL5A2, COL6A6,
CPNE5, CRIM1, CRTAC1, CRYZP1, CTSO, CUBN, CUX2, DGCR5, DKK2, DLC1, DOK4, DQX1, DRC8, DTD2, DUSP10, DUSP2, EDNRA, EGFR, EGLN3, EIF2S2, ELAPOR2, ELAVL4, ENG, EPM2A, ERMAP,
F2RL2, FAM149A, FAM167A, FAM222A, FAM86DP, FAT4, FCMR, FERMT2, FMN1, FNIP2, FOSL2, FZD4, GALC, GARS1, GLIPR1, GREM1, GREM2, GRIA3, GRK3, H2BC18, H2BC21, HEATR5A, HNRNPA3P6, HS3ST5, IARS1,
ID1, ID2, ID3, IFRD1, IGFBP3, IGFBP5, IL24, ITGA11, ITGBL1, JDP2, KCTD12, KRT8P12, LAMB1, LBX2, LEPROT, LIMCH1, LINGO4, LIX1, LMOD1, LRRC17, LRRC74BNL, MAFB, MAP7D3, MARS1, MET,
METTL15P1, MFAP4, MORN4, MSX2, MTCL3, MTHFD1L, MTHFD2, MTND5P11, MTURN, NAP1L3, NBPF1, NECAB2, NETO2, NHSL2, NIPAL2, NOTCH4, NR4A3, NRXN3, NSG2, NTNG1, NTRK3, NUMB, PARVA, PAX6, PAX7,
PCDH17, PCDHA8, PCDHB10, PCDHB9, PCGF1, PDZD2, PHGDH, PLCE1, PLEKHA8P1, PLPP5, PLXDC2, PLXNA2, PLXNA4, PODN, POU6F2, PPP2R2B, PRR16, PRSS23, PSG4, PTN, PTPN13, PTX3, RAB6C, RAB7B, RAPGEF4,
RASA4, RCBTB2, RNASEH1P1, RORB, RP11-162P23.2, RP11-305M3.2, RP11-38C17.1, RP11-437B10.1, RP11-449H3.3, RP11-462B18.3, RP11-474G23.1, RP11-619A10.1, RP4-740C4.5, RPH3A, RPL29P19, RXYLT1, SAMD11, SATB1, SCG2, SCUBE1, SGK1, SH3PXD2A, SH3RF1, SHD, SLC12A3,
SLC16A6, SLC1A7, SLC35G1, SLC4A8, SLC6A2, SLC6A9, SLC7A1, SLC7A14, SLC7A5, SLC8A1, SLC9B2, SMAD6, SMAD9, SMOC2, SNAI1, SNAI2, SORBS1, SPDYE10, SPOCK2, SSTR2, ST8SIA2, STS, STUM, SYN2, SYNM,
SYNPO2, SYT17, TARS1, TAS2R30, TAS2R4, TBL1X, TBX2, TBX20, TBX3, TGFB3, TLX2, TMEM151B, TOB1, TPM1, UNC5B, VEPH1, VIP, VSTM2L, YARS1, ZFP69B, ZIC5, ZIM3, ZNF559-ZNF177, ZNF697, ZNF827

Study: GSE149775
